# LJP005 HCC515 24H-XMD16-144-3.33

Organism: Homo sapiens
Source: Enrichr library LINCS L1000 Chem Pert
Set type: genes differentially expressed after treatment with a drug or compound
Resource: https://clue.io/

Up-regulated or higher (89):
H1-2, H2AC11, C6orf62, IFI6, ACKR3, H2BC10, H2BC7, H2BC21, H2BC12L, H2BC8, C14orf132, PDZK1IP1, H2AC25, ABAT, H2BC5, GLS, H2BC12, FUCA1, RPS11, VTCN1, FHL1, ARMCX2, SELENOP, TPST2, CASP10,
UCHL1, PHLDA2, BEX1, ADD3, H2AC13, PRR7, H2BC6, SSBP2, CCNG2, P4HTM, N4BP2L2, RAPGEF2, MAOA, IDS, ITIH5, G6PD, CLEC3B, CLU, SAT1, PIK3R3, H2AC6, ARHGAP29, CYP1B1, PFN2, ENPP1,
CRIP1, UGDH, MYCN, CD24, GSTM3, H2BC4, TIPARP, VNN1, KLK5, ALB, ENPP4, PECAM1, UCP2, NEU1, CRYAB, KLHL24, DBN1, YPEL5, MAP1LC3B, ATP6V0E1, SULT1C2, SNX2, CTBS, ORM1, PCSK1N,
CFB, CHI3L1, H2AC8, MSMO1, MT1X, H4C8, H3C10, LPIN1, ZSCAN18, KYNU, H2BC9, H2AC14, LAMP2, CXCR4

Down-regulated or lower (92):
ACTA2 ACTG2 ADORA2B AEBP1 AMIGO2 ARL4C CCL2 CD200 CDC25A CDC6 CDCA4 CEACAM6 CLEC11A COL10A1 COL16A1 COL4A1 COL4A2 COL5A1 COL5A2 CXCL14 DTL EDNRA ENC1 F3 FABP5
FEN1 GALNT12 GINS1 GINS2 HMGCS2 HOXB7 HPGD IFRD2 IGFBP3 IL7R INHBA INPP4B IRS2 LIMCH1 LOX MAPK13 MCM2 MCM3 MCM4 MCM5 MICAL2 MNDA MOCOS MTHFD1 MUC5B
MYC MYH11 MYLK NNMT NR2F1 PCLAF PLAAT4 PLEK2 PMP22 POLE2 PPARG PYCR1 RAB25 RFC2 RGS2 RUNX1 S100A2 S100P SDC1 SEPTIN8 SERPINB5 SERPINF1 SHB SKP2 SPRY2
SSRP1 SUV39H1 SYNCRIP TAGLN TFF1 TFF3 TGFBI THBS2 TIMM13 TMEM109 TMEM158 TMEM97 TNS3 TYMS VCAM1 WNT5A ZWINT
